Organism: Homo sapiens
Source: Enrichr library LINCS L1000 Chem Pert Consensus Sigs
Set type: genes differentially expressed after treatment with a drug or compound
Resource: https://maayanlab.cloud/sigcom-lincs/#/Download

Up-regulated or higher (245):
PEPD C1R IL1R1 FGF13 RBP1 DLK1 RAP2A NPY1R SLC44A4 CAST FDFT1 CDKN1C SPINK2 PLA1A E2F2 PAGE4 DES TM7SF2 ZCCHC24 ABCB1 ATF5 PMEL PRKAR2B MB TMEM254
CCDC69 CDC25B HTR2B CXCL11 STK26 TSC22D3 FGL2 SIDT2 CPB1 GREB1 PSMG2 NAV2 AZGP1 CAPRIN2 PDZK1IP1 COL14A1 MSMO1 CELA3A LSS TOMM34 ZFP36L1 GZMA IQGAP2 TFPI HMGCS1
PPM1H MAFB PTPRN2 MAF AKAP7 TNFRSF14 BDH2 SCGB2A1 PERP MCOLN1 CYP1B1 NPC2 HMG20B CCL19 RSAD2 ANK2 C1S SERPINA5 DPT CAMLG MELK ALDOB HMGCR VCAM1 EPHX1
GMPR PALMD SCD CTSV FAM53B AKR1C1 CD36 FBLN1 TAPBPL BCR C7 GPX2 TBC1D4 SMPDL3A AKR1C2 APOBEC3G UVRAG CAMK1 FZD10 WFS1 GPC3 ARHGEF7 ENPP1 HMGB2 RERE
NEFH MTHFD2 NDRG2 FKBP1B PLEKHA5 MAD1L1 DDIT4 TNNI2 RNF167 SIGLEC1 TUBB2A KLHL41 QPRT LTBP1 C2CD5 TMEM176A BIN1 CYP39A1 NSDHL NEU1 OSBPL8 SLC16A6 LAMP1 CYP51A1 AMMECR1
OGN PSTPIP2 IGF1 COG7 ABCA8 DDX60 REC8 APOD UPF3A XK COPS7A GC DAAM1 UGT2B4 DHRS1 TMEM131 SCGB1D2 CHN2 BIRC3 SPINK1 PDGFRL ACAT2 SRPX FBXO11 PIR
KRAS SLC38A6 PID1 DAPK1 SLC22A3 ADH1B SLC38A4 MINPP1 GDF15 DPP4 IL1RN CFB TGFBR3 MEIS1 PBLD CUTA MEIS2 CRISP3 INSIG1 SQLE PIP4K2A CRYL1 NPY RALGDS FABP4
TFF3 CYP3A4 CCL8 PTCH1 DFFB FXYD1 ANKRD10 SEPHS2 HLA-F TMEM268 GAS1 RDH11 CST3 SERINC5 CTSW ABCC4 CMAS TMEM97 AMACR ALB MSMB WWP1 PPOX MYH11 NUPR1
STK10 PLPP3 LRRC17 KLRK1 PRPF40A CLGN LGR5 TBX3 REG3A SCGB2A2 BTN3A3 PDZRN3 HLA-DQA1 GALNT1 CTSK DEPP1 EBP RGL1 IDO1 ANPEP SUV39H1 GCLC AADAC RAP2B TOX3
ACP5 CCL5 CLEC10A PLN EPHA3 SERPINF1 STAB1 LSP1 POR COL4A5 TMT1A DCPH1 MYBPC2 TRIB2 ENO3 IDH1 HSD11B1 LRIG1 AGTR1 RXRA

Down-regulated or lower (246):
KRT81, CA2, POLR2I, EIF5, RAB31, RUBCNL, TRAM1, KCNJ16, CNN3, HPCAL1, FEZ1, VAT1, CALR, HACD1, ENSA, CLC, RIPK4, S100A12, CXCL1, CRLF3, GAP43, GNAS, LTBP2, CDA, UBE2S,
ZBED2, THBS2, ARHGAP29, NLRP2, PLS3, TRIB3, ELAVL1, TFAP2C, FOSL1, TSPAN5, CRYAB, PLAU, INAVA, RCAN1, TGFB1, GALNT14, S100A9, AXL, PON3, S100A10, PRMT1, PRPSAP1, ZNF281, ID1, JPT1,
CERS2, MAGEA6, GNA13, ANXA3, TPM4, POU2AF1, ANXA1, IGFBP3, WWC1, SDC2, ALOX5AP, CLIC5, TAGLN2, IL1RAP, NREP, DEFB1, ZNF586, S100A8, CHST2, LMCD1, CD200, FNDC3B, ODC1, MCL1, DMTF1,
FLNB, PLAUR, ADAM10, CADM1, MNDA, MALL, INHBB, TMEM243, LMO3, RNASE3, KRT18, CHGB, CKB, NKX2-1, RPS6KA3, ILK, ACOT9, SERPINB9, HBB, CNN2, STX1A, TNFRSF10B, CD151, CRK, GPRC5A,
TLR4, SORL1, KCTD20, CEMIP, PXMP2, EPS8L2, CDK6, MYC, EXOC5, MET, CXCL8, ACAT1, CDH2, KLF7, C1QBP, MPO, CA4, SHC1, EREG, ANP32A, HSPD1, KRT7, DEFA4, AZU1, CCN1,
ITGAV, MAGEA3, YWHAH, PLEK2, CCN2, CTNND1, CTSG, CEACAM6, GART, RSL1D1, SYNCRIP, FAM13A, ZBTB10, RAB13, MS4A3, EIF4G1, POPDC3, RNASE2, TNFRSF12A, BPI, RRAS2, EIF5A, CFD, PLIN3, TREM1,
RGCC, MRPS7, HBEGF, HACD3, METRN, PCLO, CHEK1, CHPT1, MKI67, ADORA2B, ATAD2, NRXN3, SLC2A5, EIF2S3, LAMB1, EFNA1, CDC42, CEACAM8, SRSF10, COL6A1, SMURF2, ZNF544, SFTPB, AP1S1, FCGBP,
SF3A2, F2RL1, IL17RA, DSTN, PCLAF, ACTA2, KPNA4, SPARC, SCYL2, ADGRF5, FASTKD1, ELANE, PRTN3, TBC1D1, DLD, GFAP, MYO5C, LIMCH1, GPX7, FNBP1, INHBA, TPM1, SMYD2, PALLD, NAB1,
SRSF1, ETS1, UBXN7, ENTPD1, ID3, DRAM1, MYO1B, SERPINE1, ZNF22, DLAT, SLC26A2, HEY1, DLST, AK2, GPA33, SPTAN1, MDFIC, BAALC, MYL9, KCNJ15, HSP90AA1, ITGA3, SCAMP1, CA12, KRT8,
ANOS1, CLDN7, OLFML3, YWHAE, IL13RA2, IFRD2, PDE4D, LRRN3, CHI3L1, CTNNB1, UBE2M, CAV2, FLRT3, NEBL, VASP, ACTB, DKK1, FABP7, AQP4, DNTT, B4GALT6

Set: STF-62247
